Organism: Homo sapiens
Source: Enrichr library LINCS L1000 CRISPR KO Consensus Sigs
Set type: genes differentially expressed after knockdown, knockout, mutation or overexpression of the named gene
Resource: https://maayanlab.cloud/sigcom-lincs/#/Download

Up-regulated or higher (243):
ABHD10, ACAT1, ACTG2, ADA2, ADAMDEC1, ADORA2B, AGPAT5, AKAP7, AKR7A2, ALDH1A3, AMD1, ANGEL2, ANO10, ANP32E, APIP, APOC1, APOC2, ASB13, ASH2L, ASRGL1, ATP7B, ATXN1, AURKA, BCAS3, BIRC2,
BIRC5, BRCA1, BTBD1, BUB3, CBY1, CCNA2, CCNB2, CD2, CD4, CD48, CDC20, CDC42, CDC7, CDCA4, CDKN1B, CENPF, CKAP2, CLDN3, CLEC11A, CMPK1, CNN1, COL6A3, COQ2, CRYL1, CXCL1,
CXCL14, DCXR, DDHD2, DEGS1, DLGAP5, DPYD, DSCC1, EDEM1, EFHD2, ELOVL6, EMILIN1, ENC1, ENO2, EOGT, ESD, ESR1, EVL, EXOSC9, FBP1, FKTN, FLOT2, FOXJ1, FST, GALNT3, GAMT,
GGCT, GINS1, GINS2, GLB1L2, GNAS, GNG10, GOLGA8A, GSDME, GTPBP8, HACD1, HADH, HAMP, HAUS4, HMG20B, HMGB1, HMGB3, HMGN4, HPF1, HPRT1, HS2ST1, ID1, IDH2, IFT57, IGFBP2, IKZF1,
IL2RG, ITGB3BP, JCHAIN, KCNMB1, KRCC1, KYAT3, LAMP5, LGALS1, LMNB1, LMO4, LSM5, LTBP1, LTF, LXN, LY75, LY86, LYZ, MACROD1, MAN1A2, MAOB, MAP2K6, MARCKSL1, MCUB, METRN, MGAT2,
MICU2, MLF1, MMP7, MMP9, MS4A6A, MSRB2, MT1E, MT1F, MT1G, MT1H, MT1HL1, MT1X, MTCH2, MTERF3, MYB, MYBL1, MYH11, NAAA, NCAPG2, NEBL, NEK2, NIPSNAP2, NME5, NPY, NQO1,
NRGN, NUCKS1, NUDT11, NUP210, NUSAP1, P3H4, PADI2, PCLAF, PCYOX1L, PHTF2, PHYH, PIK3R1, PLAC8, PLEKHF2, PLGRKT, PLK1, POLE2, PPP1CB, PPP1R2, PRKACB, PRKAR2B, PRKCQ, PROM1, PRPF4, PSMB8,
PSRC1, PTDSS1, PTGS2, PTP4A2, PTTG1, PXMP2, RAB40B, RAD23B, RARRES1, RBM3, RBP1, RFC3, RFK, RGS10, RMI1, RNASET2, RNF130, RNF138, RPIA, RSBN1, RUVBL1, S100A8, SATB2, SEMA3C, SEMA4C,
SEPHS1, SERPINB6, SERPINF1, SFRP1, SIGIRR, SIVA1, SKP2, SLC11A2, SLC25A13, SLC25A15, SLC25A24, SLC44A4, SMARCD2, SNCA, SPA17, SPCS3, SPTSSA, SRGN, SSX2IP, SUCLG2, SVIL, TBC1D4, TCEAL1, TFDP1, THOC7,
THYN1, TMEM168, TMEM231, TMX4, TNC, TPM2, TRAF4, TRIM2, TRMT5, TRPS1, TSEN2, TST, TUBA1A, TXNDC9, UBAC1, VANGL1, VBP1, VOPP1

Down-regulated or lower (242):
ABCB1, ABHD4, ABLIM1, ACADVL, ACLY, ACSL1, ACTN4, ADAM10, ADAMTS5, ADGRG2, ADH1B, ADIRF, ADM, AFF4, AGT, AKAP12, AKR1B10, AKR1C1, AKR1C2, AKR1C3, ALAS1, AMOTL2, APOLD1, AQP1, AQP3,
ATF3, AZGP1, BAG3, BAZ2A, BEX1, BHMT2, BMP2, BTG1, CALCA, CASP10, CAV1, CAV2, CCN3, CCND2, CDH5, CDKN1A, CEACAM1, CEACAM6, CHAC1, CITED2, CLDN1, CLIC3, COXFA4L2, CPM, CRCT1,
CRIP1, CRYAB, CTSA, CXCL10, CXCL11, CYB5A, CYP26B1, CYP4B1, DAAM1, DDIT3, DDR2, DEPP1, DHDDS, DHRS2, DLC1, DNAJA3, DNAJB1, DNAJB2, DNAJB6, DPP4, DUSP5, E2F2, EDNRB, EGR1, ELL2,
EMCN, EMP1, ENPP2, EPB41L3, ETS1, FABP4, FADS3, FMOD, FNDC3B, FOSL2, FRS2, GAB2, GABARAPL1, GADD45A, GAREM1, GBP2, GC, GJA1, GLRX, GPC3, GPX3, GRN, GSTA1, GTPBP2, HBP1,
HMGCS2, HMOX1, HOPX, HSPA1A, HSPA6, HSPB1, HSPB8, IFI27, IFI44L, IFIT2, IFIT3, IGF2R, INHBE, IRF1, ISG20, ITCH, ITGAM, JAK1, JMJD6, KDR, KHDRBS3, KLF2, KLF6, KLK10, KLK5,
KRT13, KRT14, KRT16, LAMP1, LGALS3BP, LYPD3, MALL, MAN1A1, MAN2A1, MAP4K4, MED13, MGLL, MGRN1, MLLT11, MVP, MX1, NDRG1, NFKBIA, NIT1, NPC1, NR4A1, OASL, OLFML2A, P4HA2, PBX3,
PCDH17, PDGFD, PDZD2, PEG10, PELI1, PELO, PERP, PFKFB3, PGAM1, PHLDA1, PJA1, PLEKHM1, PLS3, PMAIP1, PON3, PPL, PPP1R15A, PPP2CB, PRKD2, PTP4A3, PXDC1, RAB21, RAB5B, RABAC1, RAI14,
RALBP1, RARRES2, RBMS1, RBP4, RBPMS, RGS16, RGS5, RHOB, RNF10, RNF128, RNF19B, RRAD, RTN4, S100P, SCEL, SELENOP, SEMA6A, SERPINB1, SERPINB2, SERPING1, SHC1, SLC2A1, SLC2A3, SLC7A5, SLIT2,
SLK, SNTB1, SOWAHC, SOX11, SPINK1, SPTBN1, STAT6, STK10, STK26, STX4, SULT1C2, SUPV3L1, SV2C, SYNPO, TAC1, TARP, TAX1BP1, TCTA, TENT5A, TGM1, TGM3, THBS4, TIPARP, TMBIM1, TMPRSS11E,
TNFAIP6, TNIP1, TRIB3, TSC22D2, TSPAN8, TTC39A, TUBA4A, TUBB2A, TUBB2B, TWIST1, UCHL1, UPP1, WASHC4, YIPF3, ZFP36, ZMIZ1, ZNF395

Gene list: FGF14
